Gene list: LJP007 HEPG2 24H-motesanib-10
Species: Homo sapiens
Database: Enrichr library LINCS L1000 Chem Pert
Set type: genes differentially expressed after treatment with a drug or compound
Resource: https://clue.io/

Up-regulated or higher (63):
ADD3 AIM2 AKAP12 AKR1B1 ALDH1A1 AQP3 ARAP2 AREG CALML5 CCN1 CHFR CLTB CNPY3 COCH DLC1 DUSP1 DUSP6 EGR1 FHL1 FLG FOSB FOSL1 GADD45B GLRX GNG11
GUCY1A1 HAPLN1 HLA-DPA1 HLA-DQB1 HOPX HPGD ICAM2 IL6R KLF2 KLF6 KRT7 LDHB LEF1 LXN MAP1B MVP NOS3 NR1H2 NR3C1 NR4A1 PFKP PIGB PLAC8 SERPINE2 SHC1
SIK1 SIRT3 SPAG1 SRGN STK39 TCF4 TGM2 TM4SF1 TOMM34 TUBB6 VIM WSB2 WWTR1

Down-regulated or lower (69):
- ACAT2 (acetyl-CoA acetyltransferase 2)
- AHSG (alpha 2-HS glycoprotein)
- AK4 (adenylate kinase 4)
- ALB (albumin)
- AMBP (alpha-1-microglobulin/bikunin precursor)
- APOA2 (apolipoprotein A2)
- ASGR2 (asialoglycoprotein receptor 2)
- ASS1 (argininosuccinate synthase 1)
- BEX1 (brain expressed X-linked 1)
- CAMK2N1 (calcium/calmodulin dependent protein kinase II inhibitor 1)
- CCL20 (C-C motif chemokine ligand 20)
- CD163 (CD163 molecule)
- CD36 (CD36 molecule (CD36 blood group))
- CEBPA (CCAAT enhancer binding protein alpha)
- CFB (complement factor B)
- CLU (clusterin)
- COL1A2 (collagen type I alpha 2 chain)
- COL3A1 (collagen type III alpha 1 chain)
- CRABP2 (cellular retinoic acid binding protein 2)
- DHCR24 (24-dehydrocholesterol reductase)
- DHRS2 (dehydrogenase/reductase 2)
- DMD (dystrophin)
- FDFT1 (farnesyl-diphosphate farnesyltransferase 1)
- GLUL (glutamate-ammonia ligase)
- GPC3 (glypican 3)
- HMGCS1 (3-hydroxy-3-methylglutaryl-CoA synthase 1)
- HP (haptoglobin)
- IGFBP2 (insulin like growth factor binding protein 2)
- IGFBP5 (insulin like growth factor binding protein 5)
- KNG1 (kininogen 1)
- LPCAT1 (lysophosphatidylcholine acyltransferase 1)
- LYZ (lysozyme)
- MAOB (monoamine oxidase B)
- MAP4K4 (mitogen-activated protein kinase kinase kinase kinase 4)
- MPO (myeloperoxidase)
- NREP (neuronal regeneration related protein)
- ORM1 (orosomucoid 1)
- PALLD (palladin, cytoskeletal associated protein)
- PDGFC (platelet derived growth factor C)
- PEG3 (paternally expressed 3)
- RNF130 (ring finger protein 130)
- S100A8 (S100 calcium binding protein A8)
- S100A9 (S100 calcium binding protein A9)
- SCD (stearoyl-CoA desaturase)
- SCGB2A1 (secretoglobin family 2A member 1)
- SELENOP (selenoprotein P)
- SEMA3C (semaphorin 3C)
- SERINC5 (serine incorporator 5)
- SERPINA1 (serpin family A member 1)
- SERPINA5 (serpin family A member 5)
- SHMT2 (serine hydroxymethyltransferase 2)
- SKP2 (S-phase kinase associated protein 2)
- SLC2A10 (solute carrier family 2 member 10)
- SORL1 (sortilin related receptor 1)
- SPARCL1 (SPARC like 1)
- SQLE (squalene epoxidase)
- SUSD4 (sushi domain containing 4)
- TBC1D9 (TBC1 domain family member 9)
- TENT4A (terminal nucleotidyltransferase 4A)
- TF (transferrin)
- TMEM176A (transmembrane protein 176A)
- TMEM176B (transmembrane protein 176B)
- TMEM97 (transmembrane protein 97)
- TMT1A (thiol methyltransferase 1A)
- TNNT1 (troponin T1, slow skeletal type)
- TRIM2 (tripartite motif containing 2)
- UCP2 (uncoupling protein 2)
- VTN (vitronectin)
- WNT5A (Wnt family member 5A)
